Organism: Homo sapiens
Source: Harmonizome dataset Tahoe Therapeutics Tahoe 100M Perturbation Atlas
Set type: drug perturbation
Association: gene-drug perturbation associations by differential expression of gene following drug perturbation
Measurement: gene expression by RNA-seq

Increased expression (100):
- EPS8 (EGFR pathway substrate 8, signaling adaptor)
- NPM1 (nucleophosmin 1)
- MDM2 (MDM2 proto-oncogene)
- SLCO1B3 (solute carrier organic anion transporter family member 1B3)
- FAT1 (FAT atypical cadherin 1)
- PKP2 (plakophilin 2)
- MYOF (myoferlin)
- TXNRD1 (thioredoxin reductase 1)
- ITGA6 (integrin subunit alpha 6)
- SLC7A11 (solute carrier family 7 member 11)
- SHROOM3 (shroom family member 3)
- TBL1XR1 (TBL1X/Y related 1)
- PTPRG (protein tyrosine phosphatase receptor type G)
- PLAC8 (placenta associated 8)
- GARS1 (glycyl-tRNA synthetase 1)
- WWC1 (WW and C2 domain containing 1)
- MKI67 (marker of proliferation Ki-67)
- PRELID2 (PRELI domain containing 2)
- NAP1L1 (nucleosome assembly protein 1 like 1)
- RPL23 (ribosomal protein L23)
- KIF5B (kinesin family member 5B)
- CENPF (centromere protein F)
- DSCAM (DS cell adhesion molecule)
- EIF1 (eukaryotic translation initiation factor 1)
- PCDHB16 (protocadherin beta 16)
- FOXP1 (forkhead box P1)
- GFPT1 (glutamine--fructose-6-phosphate transaminase 1)
- AKAP9 (A-kinase anchoring protein 9)
- RFX3 (regulatory factor X3)
- RHPN2 (rhophilin Rho GTPase binding protein 2)
- PAG1 (phosphoprotein membrane anchor with glycosphingolipid microdomains 1)
- HSP90AB1 (heat shock protein 90 alpha family class B member 1)
- PTMA (prothymosin alpha)
- GOLGA4 (golgin A4)
- SPTBN1 (spectrin beta, non-erythrocytic 1)
- UACA (uveal autoantigen with coiled-coil domains and ankyrin repeats)
- VCL (vinculin)
- UGT1A6 (UDP glucuronosyltransferase family 1 member A6)
- TRIM2 (tripartite motif containing 2)
- FLNB (filamin B)
- SQSTM1 (sequestosome 1)
- TOP2A (DNA topoisomerase II alpha)
- KCNK1 (potassium two pore domain channel subfamily K member 1)
- KTN1 (kinectin 1)
- HNRNPH1 (heterogeneous nuclear ribonucleoprotein H1)
- EREG (epiregulin)
- RPLP0 (ribosomal protein lateral stalk subunit P0)
- LIMA1 (LIM domain and actin binding 1)
- ASPH (aspartate beta-hydroxylase)
- TBC1D8 (TBC1 domain family member 8)
- CDC42BPA (CDC42 binding protein kinase alpha)
- HNRNPA1 (heterogeneous nuclear ribonucleoprotein A1)
- TRIM31 (tripartite motif containing 31)
- CCPG1 (cell cycle progression 1)
- PRRC2C (proline rich coiled-coil 2C)
- VPS13C (vacuolar protein sorting 13 homolog C)
- CXADR (CXADR cell adhesion molecule)
- ITPR2 (inositol 1,4,5-trisphosphate receptor type 2)
- RPL12 (ribosomal protein L12)
- ABHD17C (abhydrolase domain containing 17C, depalmitoylase)
- AHCYL2 (adenosylhomocysteinase like 2)
- PRSS3 (serine protease 3)
- CEMIP (cell migration inducing hyaluronidase 1)
- TMTC2 (transmembrane O-mannosyltransferase targeting cadherins 2)
- SLC35A3 (solute carrier family 35 member A3)
- PPFIBP1 (PPFIB scaffold protein 1)
- GDF15 (growth differentiation factor 15)
- CSTPP1 (centriolar satellite-associated tubulin polyglutamylase complex regulator 1)
- ARHGAP5 (Rho GTPase activating protein 5)
- EIF3A (eukaryotic translation initiation factor 3 subunit A)
- EPB41L2 (erythrocyte membrane protein band 4.1 like 2)
- RPS19 (ribosomal protein S19)
- RBM39 (RNA binding motif protein 39)
- PTPN13 (protein tyrosine phosphatase non-receptor type 13)
- TAX1BP1 (Tax1 binding protein 1)
- AREG (amphiregulin)
- PSAT1 (phosphoserine aminotransferase 1)
- TNFRSF10B (TNF receptor superfamily member 10b)
- EPCAM (epithelial cell adhesion molecule)
- TLN2 (talin 2)
- TAF1D (TATA-box binding protein associated factor, RNA polymerase I subunit D)
- MYO1D (myosin ID)
- ZNF292 (zinc finger protein 292)
- NAMPT (nicotinamide phosphoribosyltransferase)
- ENO1 (enolase 1)
- SMC4 (structural maintenance of chromosomes 4)
- PNISR (PNN interacting serine and arginine rich protein)
- TNRC18 (trinucleotide repeat containing 18)
- SLC38A1 (solute carrier family 38 member 1)
- BAIAP2L1 (BAR/IMD domain containing adaptor protein 2 like 1)
- MTHFD2 (methylenetetrahydrofolate dehydrogenase (NADP+ dependent) 2, methenyltetrahydrofolate cyclohydrolase)
- ASNS (asparagine synthetase (glutamine-hydrolyzing))
- YBX3 (Y-box binding protein 3)
- HMGB2 (high mobility group box 2)
- DDIT4 (DNA damage inducible transcript 4)
- FOXO1 (forkhead box O1)
- RNF145 (ring finger protein 145)
- ETNK1 (ethanolamine kinase 1)
- DYNC2I1 (dynein 2 intermediate chain 1)
- NUCKS1 (nuclear casein kinase and cyclin dependent kinase substrate 1)

Decreased expression (100):
- IL1RAPL1 (interleukin 1 receptor accessory protein like 1)
- CD55 (CD55 molecule (Cromer blood group))
- HSP90AA1 (heat shock protein 90 alpha family class A member 1)
- FRMD5 (FERM domain containing 5)
- GMDS (GDP-mannose 4,6-dehydratase)
- ZSWIM6 (zinc finger SWIM-type containing 6)
- CEACAM5 (CEA cell adhesion molecule 5)
- MPRIP (myosin phosphatase Rho interacting protein)
- PHLDA1 (pleckstrin homology like domain family A member 1)
- INTS6 (integrator complex subunit 6)
- CATSPERB (catsper channel auxiliary subunit beta)
- PKM (pyruvate kinase M1/2)
- GPRC5A (G protein-coupled receptor class C group 5 member A)
- NPSR1 (neuropeptide S receptor 1)
- RPS6KA5 (ribosomal protein S6 kinase A5)
- RCOR1 (REST corepressor 1)
- SVIL (supervillin)
- F3 (coagulation factor III, tissue factor)
- SPINK13 (serine peptidase inhibitor Kazal type 13)
- OAS3 (2'-5'-oligoadenylate synthetase 3)
- MYO5B (myosin VB)
- P4HB (prolyl 4-hydroxylase subunit beta)
- LGR5 (leucine rich repeat containing G protein-coupled receptor 5)
- RABGEF1 (RAB guanine nucleotide exchange factor 1)
- EGFR (epidermal growth factor receptor)
- POTEF (POTE ankyrin domain family member F)
- ITGB4 (integrin subunit beta 4)
- MUC2 (mucin 2, oligomeric mucus/gel-forming)
- MCU (mitochondrial calcium uniporter)
- TPT1 (tumor protein, translationally-controlled 1)
- SND1 (staphylococcal nuclease and tudor domain containing 1)
- SLCO1B3-SLCO1B7 (SLCO1B3-SLCO1B7 readthrough)
- CLIC5 (CLIC family member 5)
- PDE4D (phosphodiesterase 4D)
- FOXO3 (forkhead box O3)
- ZCCHC7 (zinc finger CCHC-type containing 7)
- VTI1A (vesicle transport through interaction with t-SNAREs 1A)
- GAPDH (glyceraldehyde-3-phosphate dehydrogenase)
- LPP (LIM domain containing preferred translocation partner in lipoma)
- DIAPH1 (diaphanous related formin 1)
- RABGAP1L (RAB GTPase activating protein 1 like)
- UBAP2 (ubiquitin associated protein 2)
- PSD3 (pleckstrin and Sec7 domain containing 3)
- SLC2A13 (solute carrier family 2 member 13)
- ACTN4 (actinin alpha 4)
- STK39 (serine/threonine kinase 39)
- NABP1 (nucleic acid binding protein 1)
- DNAJA1 (DnaJ heat shock protein family (Hsp40) member A1)
- CAV2 (caveolin 2)
- CEACAM6 (CEA cell adhesion molecule 6)
- ZNF83 (zinc finger protein 83)
- NUDT4 (nudix hydrolase 4)
- PPARD (peroxisome proliferator activated receptor delta)
- RPL34 (ribosomal protein L34)
- TRAPPC9 (trafficking protein particle complex subunit 9)
- HLA-B (major histocompatibility complex, class I, B)
- PDLIM5 (PDZ and LIM domain 5)
- FBXO11 (F-box protein 11)
- DSG3 (desmoglein 3)
- SLC5A3 (solute carrier family 5 member 3)
- MXD1 (MAX dimerization protein 1)
- LOC112694756 (uncharaterized LOC112694756)
- OGDH (oxoglutarate dehydrogenase)
- HMGA1 (high mobility group AT-hook 1)
- FNDC3B (fibronectin type III domain containing 3B)
- RPL35A (ribosomal protein L35a)
- ZFP36L2 (ZFP36 like 2 zinc finger CCCH-type)
- POLR2A (RNA polymerase II subunit A)
- TPM4 (tropomyosin 4)
- DENND1A (DENN domain containing 1A)
- ATP2A2 (ATPase sarcoplasmic/endoplasmic reticulum Ca2+ transporting 2)
- BRIP1 (BRCA1 interacting DNA helicase 1)
- RREB1 (ras responsive element binding protein 1)
- CTBP2 (C-terminal binding protein 2)
- RALA (RAS like proto-oncogene A)
- MYH14 (myosin heavy chain 14)
- RPL28 (ribosomal protein L28)
- TRAM1 (translocation associated membrane protein 1)
- ZMIZ1 (zinc finger MIZ-type containing 1)
- DSG2 (desmoglein 2)
- IMMP2L (inner mitochondrial membrane peptidase subunit 2)
- NAB1 (NGFI-A binding protein 1)
- CUX1 (cut like homeobox 1)
- GLS2 (glutaminase 2)
- RPL37A (ribosomal protein L37a)
- PALLD (palladin, cytoskeletal associated protein)
- NDRG1 (N-myc downstream regulated 1)
- RPS23 (ribosomal protein S23)
- COBL (cordon-bleu WH2 repeat protein)
- NPTN (neuroplastin)
- ABLIM1 (actin binding LIM protein 1)
- RSAD2 (radical S-adenosyl methionine domain containing 2)
- DCBLD2 (discoidin, CUB and LCCL domain containing 2)
- C6orf132 (chromosome 6 open reading frame 132)
- LRRC23 (leucine rich repeat containing 23)
- RPS8 (ribosomal protein S8)
- GULP1 (GULP PTB domain containing engulfment adaptor 1)
- CCND1 (cyclin D1)
- NCOR2 (nuclear receptor corepressor 2)
- ANO1 (anoctamin 1)

Gene list: Loperamide (hydrochloride)_LoVo
Loperamide (hydrochloride) perturbation in LoVo cell line (Tahoe Therapeutics)
